Acquired Mek-Cdk4 Combinations Cutaneous GSE111005 1
Homo sapiens, Enrichr library RNAseq Automatic GEO Signatures Human

Study: GSE111005
Set type: genes differentially expressed between conditions of a GEO RNA-seq study

Up-regulated or higher (250):
SFMBT2, HS3ST3A1, ZCCHC24, TMEM167B, TMEM185B, DOK1, KRABD5, TAOK2, USP27X, BLCAP, ATP1A1, TTLL11, MTMR8, RDM1, ELFN2, MORC4, SLFN5, PHKA2, FAM86B1, WDR47, NABP1, HES4, HTRA2, SRPX2, NLK,
GSR, NAP1L2, GPRIN1, DUXAP9, TENM2, PAK1, CLCN2, MPC1, LZTS1, ZDHHC15, BLVRB, WDR91, FABP6, PHKA1, IRX5, STARD9, CEP85, RNF103, MPND, ENGASE, UQCC1, CHMP4A, PRPF6, TGFBI, SYPL1,
PRAME, MNAT1, DLEU1, BDKRB1, C10orf53, SNAPC1, ATL3, RP11-686D22.10, NCK2, CUX1, ACSL1, TBX3, SSBP3, FAM3A, PCDHB16, TNFRSF11A, ENC1, KCNAB2, RPS4X, ERN1, APLP1, DAB2, FUOM, KMT5AP1, MXRA7,
SCML2, FBXO30, ZBTB44, ARHGEF11, ZFP3, FABP5, COXFA4, TRAF3, NQO2, EXOC6B, ADAM15, NEU3, SRXN1, RP2, RP11-443P15.2, OSBPL6, TMEM47, PPP1R3D, OSGIN1, SMIM13, ZMAT2, PLPP4, FCHSD2, UXS1, RGS10,
CTSF, CRY2, TRIM27, PITX1, RASA4, STRA13, ZHX3, DLX2, DNAH5, RAB11FIP5, PIK3R3, ZNF641, GOSR2, RP11-529A4.4, MLF1, NKIRAS2, EPAS1, AP4B1, TEX19, USP2, NOP53, RNF130, SLC35C1, SMIM8, CHCHD7,
VPS16, MAPK14, SEPTIN8, DGCR6, LRRC8E, NDFIP1, SPAG9, SLC9A3, RAP1A, MEX3D, IQCE, INPP4A, MAST3, EMP2, BRME1, EN2, SOX4, EPHA4, KIF6, CREM, BAHCC1, VWA5A, ATP5MG, ZNF91, TFR2,
MFAP3L, PLEKHA6, COL5A1, RCN3, PLXNA2, DUSP2, MIMS2, CD83, TIPE1, ZNF561, SLIT3, EMC10, VASH2, RALB, RGN, CENPB, HLA-DRB1, PTPRS, ST3GAL1, PHLDA2, RAB3D, TTC3P1, SUSD6, MAP4K4, ATP6V0E1,
TXNRD1, EPS8L1, ELL, KANK1, SLC39A11, ITGA6, OSBPL8, ZNF788P, MMD, LFNG, SPTBN2, ZNF280A, DCBLD1, POU3F3, PYCR1, PAGE5, GPR65, ST3GAL4, MYLIP, UNC93B1, SYCE2, EFNB1, AHCYL2, SIPA1L1, PCDHB10,
CCDC85C, GPR137B, AGMAT, ACOX1, TMEM164, TARBP1, SDHAP3, ATP2B4, FBN2, SIX4, PRKX, PMVK, ITGB2, APBB1, SLC12A4, BAMBI, PGM2, L3HYPDH, NOTCH2NLA, CYP2R1, CSMD2, ATF7IP2, SH3BP5, EBF1, PGRMC1,
ELOVL1, ZNF439, ZFAND4, SHROOM4, KISS1, SHC1, ANGEL1, NBPF26, BBS5, PTCH1, TMEM87B, TMEM14B, GOLT1A, CASK, SLFN12L, SEC22B, ATP13A3, DNAAF3, NPL, LINC03124, PRLR, FAM149A, ACSM3, SIKE1, DUSP22

Down-regulated or lower (250):
ABCC2, ABR, ACADVL, ADAMTS1, ADAMTS12, ADCY6, ADGRV1, ADM, ADORA2B, AFAP1, AKAP10, AKT2, ALKBH5, AMN1, ANKFY1, ANP32A, ANXA3, ARHGAP29, ARHGEF28, ARHGEF5, ARPIN, ARRB2, ARSJ, AS3MT, ASAP3,
ATP8B1, BABAM2, BAHD1, BCAM, BCL6B, BMERB1, BMF, C15orf62, C17orf107, C1QBP, C1R, CACNB3, CAMK2N1, CAMTA2, CARMIL2, CBS, CCDC106, CCDC190, CENPV, CHRNB1, CLEC2B, CLK3, CLSTN3, CLVS2, CNTROB,
COX10, CPA3, CPNE2, CRACR2B, CRIP2, CTC1, CTNS, CYB5D1, CYP1A1, DBNDD1, DERL2, DNAAF4, DNAH2, DPH1, DPYSL2, DRC8, DRG2, DSC2, DVL2, EFNB3, EID1, ELAC2, EMC6, EREG, EVI2B,
F2R, F3, FAIM, FAM169A, FAM181B, FAXC, FCMR, FGF11, FGF5, FLII, FNBP1, FOXC2, FOXE1, FRMD5, GDA, GIPC3, GLIS1, GLOD4, GNG2, GPRC5A, GPS2, H1-0, H1-10, HASPIN, HID1,
HSBP1L1, HTR1D, IGSF11, INPP5J, INPP5K, IRF7, ITGBL1, JMJD8, KATNB1, KCNJ8, KIAA0753, KIF1C, KLF15, KREMEN2, LACTB, LLGL1, LRRC49, LYPD6B, MAPK7, MCOLN3, MED11, MEF2A, MERTK, METTL16, MFAP1,
MFAP2, MGAT5B, MMP15, MOCOS, MORF4L1, MPDU1, MPP7, MRPS35, MYBBP1A, MYEF2, MYH10, MYH3, MYO1C, MYPN, NAA38, NCBP3, NCOR1, NDEL1, NEURL4, NKX2-8, NR2F2, NRGN, NUP88, OBSL1, OGDHL,
P3H2, PAWR, PCDH17, PDE8A, PELP1, PEMT, PER1, PFN1, PHF23, PIANP, PIAS1, PKM, PKN3, PLD2, PNMA2, POU6F1, PPFIA2, PPP1R10, PRPF8, RAB8B, RABEP1, RAI1, RANBP17, RANGRF, RBMS2,
RBP7, RBPMS, RETREG1, RFX7, RNASEK, RNASEK-C17orf49, RNF111, RNF167, RP11-846F4.6, RP3-461F17.3, RPA1, RPAP1, RSPO3, SACK1H, SCAMP2, SCAMP5, SCO1, SENP3, SERPINB9, SERTAD4, SGSM2, SH3BP2, SHISA4, SHMT1, SIN3A,
SLC24A1, SLC38A4, SLC75A1, SLTM, SMYD4, SNX22, SOCS2, SOX15, SPAG7, SPECC1, SRP14, SUSD5, TADA3, TBX15, TCF7, TERT, TFPI, THBS2, THOC6, TIMM22, TIMP3, TLCD3A, TMEFF2, TMEM11, TMEM255B,
TMEM256-PLSCR3, TMTC1, TNFRSF6B, TOR4A, TP73, TRAPPC1, TSR1, TTC19, TUBB2B, TUBGCP4, USP22, USP8, VGLL2, VIPR1, VPS35L, VPS37D, VPS53, WDR81, WNT5A, WRAP53, YWHAE, ZNF286A, ZNF384, ZNF609, ZNF628
